estradiol homo sapiens gpl571 gds4052 chdir
Homo sapiens, Enrichr library Drug Perturbations from GEO 2014

Study: GDS4052
Set type: genes differentially expressed after treatment with a drug or compound
Resource: http://www.ncbi.nlm.nih.gov/geo/

Up-regulated or higher (1132):
213536_S_AT, 214807_AT, 217598_AT, 217625_X_AT, 219054_AT, 220494_S_AT, 221963_X_AT, 222275_AT, A4GALT, ABAT, ABCA3, ABCC6, ABCE1, ABCF2, ABCG2, ABHD2, ABHD6, ABLIM3, ABTB2, ACAD8, ACADS, ACKR3, ACOT1, ACSL1, ACTR3B,
ADAMTS1, ADCY1, ADCY9, ADGRG1, ADM, ADO, ADRB1, AEN, AF078844, AFF1, AFF4, AHSA1, AIRIM, AK021505, AK026723, AK2, AKAP1, AKAP8, AKAP8L, ALDH3A2, AMBP, AMD1, AMFR, AMH, AMMECR1,
AMPD2, ANG, ANKEF1, ANKRD2, ANKRD46, ANXA11, ANXA9, AP3M2, AP4E1, APLP2, APPBP2, AQP3, AREG, ARF6, ARFGAP1, ARFGAP3, ARFGEF1, ARFGEF2, ARHGEF10L, ARHGEF18, ARHGEF26, ARHGEF28, ARHGEF3, ARIH2, ARL3,
ARMC6, ARMCX3, ARMCX6, ARRB1, ARTN, ASB13, ATF1, ATG7, ATP2A2, ATP6V0E1, ATP6V1F, AU147698, AUTS2, AVL9, AW974812, AXIN1, B3GNT2, B3GNT3, B4GALT1, BACE1, BAG1, BAG3, BAG5, BATF, BCAS1,
BCL10, BCL11B, BCL2, BCL2L11, BCL6, BCL7A, BCR, BF725121, BHLHE41, BICD2, BIRC3, BLCAP, BLVRB, BMP7, BRIX1, BYSL, C14orf132, C1orf159, C1orf21, C1orf216, C3, C8orf33, C8orf44, C9orf40, CA12,
CACNG4, CADM1, CADM4, CALM1, CALML4, CAMK2B, CAMKK2, CANT1, CAP2, CARD10, CASP7, CAV1, CBFA2T3, CCDC68, CCDC69, CCDC85C, CCDC86, CCDC88C, CCL2, CCN1, CCN5, CCND1, CCT6A, CD83, CDC25A,
CDC40, CDC42EP1, CDC6, CDCA8, CDK16, CDYL, CEACAM1, CEBPB, CELSR1, CELSR2, CEMIP, CEP104, CEP68, CFDP1, CHAC1, CHD9, CHML, CHPT1, CHST1, CHST11, CHST12, CHST7, CHST8, CHSY1, CISH,
CITED1, CITED2, CLASP2, CLCN4, CLCN7, CLEC11A, CLN8, COA7, COG8, COL9A3, COPA, COPS2, CP, CPM, CPT1A, CR2, CRAT, CRCP, CRISPLD2, CRKL, CRYAB, CRYL1, CSK, CTR9, CTSD,
CXCL10, CXCL12, CXCL8, CYB561, CYB5A, CYP1B1, CYP26A1, CYP27B1, CYP2B7P, CYP2R1, CYP4F11, DAB2, DAPK2, DCAF15, DCAF16, DCLK2, DDX10, DDX17, DDX18, DDX19A, DDX21, DDX24, DDX28, DDX31, DEPTOR,
DESI1, DGKZ, DHCR7, DHODH, DHRS2, DHRS3, DHX34, DIMT1, DIO1, DKC1, DLC1, DLEU1, DLG5, DLGAP4, DNAAF1, DNAAF2, DNAJB6, DNAJB9, DNMBP, DOHH, DOP1A, DOP1B, DPH2, DPH5, DPM2,
DPY19L1, DST, DUS2, DUSP11, DUSP4, DUSP7, DXO, DYNLT3, E2F6, EBAG9, ECE1, EDN2, EDRF1, EED, EEF1AKMT3, EEF1D, EEIG1, EFHD2, EFNA5, EFNB2, EGR3, EHD1, EIF1, EIF3J, EIF4A1,
ELAPOR1, ELF1, ELF3, ELOA, ELOVL2, ELOVL5, EMC1, EML3, EN2, ENDOD1, ENPP2, ENTPD6, ENTR1, ENTREP1, EOLA1, EOLA2, EPB41L1, EPB41L3, EPHB3, EPS15L1, ESF1, EXOSC2, EXOSC4, EXOSC5, EXT2,
EZR, F5, FADS1, FAM169A, FAM174B, FAM216A, FAM86B1, FAM86C1P, FARP1, FARSA, FAT4, FBXO34, FBXO41, FBXW4P1, FCGR2B, FCGR2C, FCMR, FECH, FGD6, FGFR2, FGGY, FHL2, FJX1, FKBP15, FKBP4,
FKBPL, FLNB, FLVCR2, FNTB, FOS, FOSL2, FOXC1, FOXK2, FOXO3B, FOXRED2, FRS2, FST, FUT4, FYN, FZD7, GAB2, GAD1, GADD45B, GADD45G, GAL, GATA2, GATA6, GATC, GEM, GEMIN4,
GEMIN6, GFOD1, GGA2, GLA, GLI3, GLRB, GMIP, GNA14, GNAZ, GNB1L, GNL3, GNL3L, GNL3LP1, GOSR1, GPATCH3, GPC1, GPD1L, GREB1, GRHL2, GRK2, GRK5, GRM4, GRPEL1, GRSF1, GRWD1,
GSE1, GTF2H2B, GTF3C4, GTPBP4, GUF1, GUSBP11, HAUS7, HCN2, HDDC2, HEATR1, HEATR3, HEG1, HERC1, HERC5, HES1, HEY2, HGSNAT, HK1, HK2, HLA-DQB1, HLA-DRB1, HLA-DRB4, HLA-DRB5, HLA-DRB6, HMBOX1,
HOMER2, HOMER3, HOXC10, HOXC11, HOXC13, HOXC4, HOXC5, HOXC6, HOXC8, HSP90B1, HSPA1A, HSPA1B, HSPA4, HSPB8, HTRA2, HTT, ICOSLG, IDH3A, IER5, IFRD2, IGF1R, IGFBP4, IGHMBP2, IKZF5, IL10RA,
IL17RB, IL24, IL32, IL6ST, IMP3, IMP4, INHBB, INO80B, INPP5A, INPP5F, INTS5, IPO5, IPPK, IRGQ, IRS2, ISG20, ISG20L2, ISOC1, ITCH, ITFG2, ITGA6, ITGB5, ITPK1, ITPR1, JADE1,
JAK1, JAK2, JARID2, JMJD6, JUND, KAT6B, KAZN, KCND3, KCNF1, KCNK1, KCNK15, KCTD12, KCTD5, KDM4B, KDM7A, KDSR, KIAA0040, KLF10, KLF4, KLHL21, KLHL5, KLRC2, KRI1, KRT13, KRT19,
KRT24, LAMC1, LAMP3, LARP1, LDLR, LINC00963, LOC100271836, LOC100287515, LOC100287590, LOC100507620, LOC100510047, LOC100510224, LOC257152, LOXL1, LPCAT3, LRIG1, LRP4, LRP5L, LRRC15, LRRC8E, LSM2, LTF, LYPD1, MAD1L1, MAF,
MAFB, MAFF, MAK16, MAMLD1, MAN1A1, MAN1C1, MANEA, MAP3K1, MAP3K5, MAP3K8, MAP4K5, MAP6D1, MAPKAPK2, MAPRE3, MAPT, MARCHF3, MARK2, MARS1, MAT2A, MATK, MAX, MCAT, MCF2L, MCF2L-AS1, MCM3AP-AS1,
MCOLN1, MDM2, MDM4, MDN1, ME2, MED13L, MED24, MEIS1, MEIS3P1, MERTK, METTL1, METTL16, METTL2B, MGAT2, MGST2, MICAL2, MICB, MIEF1, MINDY1, MINK1, MKNK1, MLXIP, MMRN2, MN1, MOCS1,
MOCS3, MPI, MPPED2, MREG, MRM3, MRPL15, MRPS10, MRPS12, MRPS2, MRPS30, MRTO4, MSMB, MSX1, MT1F, MTMR2, MTPAP, MTRR, MTUS1, MVP, MXRA5, MYB, MYBBP1A, MYBL1, MYC, MYLK,
MYO18A, MYO9B, MYOF, NACA, NADSYN1, NALF2, NASP, NAT10, NAV2, NBPF10, NCF2, NCLN, NCOA4, NCOR2, NCS1, NDST1, NDUFAF4, NECTIN1, NEMF, NFATC1, NFIC, NHERF1, NIP7, NKAPD1, NKRF,
NKX3-2, NLE1, NMRK1, NOAZFP, NOC3L, NOL10, NOL3, NOL6, NOLC1, NOP14, NOP16, NOP2, NOP56, NPC1, NPIPB3, NPIPB5, NPPB, NPR3, NPY1R, NR2F2, NR2F6, NR4A2, NR5A2, NRF1, NRIP1,
NT5DC3, NUDT18, NUDT6, NUFIP1, NUP214, NXT1, OAZ3, OGFOD1, OLFM1, OLFML2A, OLFML3, OPN3, OR7E14P, OSTF1, OTUB2, OVOL2, OXR1, P2RX4, P2RY2, P4HA2, PABPN1, PAK1IP1, PAK4, PALB2, PALM2AKAP2,
PAM16, PARD6B, PAX9, PCBP4, PCDH7, PCIF1, PCM1, PCYOX1, PCYT1A, PDCD11, PDCD4, PDCD4-AS1, PDGFRL, PDK1, PDLIM2, PDLIM3, PDSS1, PDZK1, PDZRN3, PELI2, PELO, PELP1, PER2, PEX11A, PEX12,
PFAS, PFKFB3, PGAP2, PGBD5, PGC, PGCKA1, PGR, PGRMC2, PHLDA1, PIGH, PIM1, PITPNC1, PITX1, PKN1, PLAAT3, PLAC1, PLAT, PLCB4, PLEKHO2, PLIN2, PLOD2, PLPP3, PLXNA1, PMAIP1, PML,
PMM2, PNO1, PNP, POC1B, PODXL, POGK, POGLUT1, POLG2, POLR1B, POLR1C, POLR1E, POLR1G, POLR2D, POLR3C, POLR3E, POMGNT1, POMZP3, POP1, PPAN, PPAT, PPIA, PPIF, PPM1F, PPP1R12B, PPRC1,
PRKAG2, PRMT2IP, PRMT5, PRPF38B, PRR3, PRSS23, PRUNE1, PSG9, PSTPIP2, PTCD1, PTGER3, PTGES, PTGS1, PTN, PTP4A2, PTP4A3, PTPRA, PTPRE, PTPRG, PTPRU, PTRH2, PUM2, PUM3, PUS1, PUS7,
PVR, PWP2, PXDC1, QTRT2, RAB11FIP1, RAB11FIP2, RAB11FIP3, RAB2A, RAB30, RAB31, RAB40C, RAB4B, RAC3, RACK1, RAI14, RALGDS, RALGPS1, RANBP17, RARA, RASA4, RASGRP1, RASL10A, RB1CC1, RBBP8, RCAN1,
RCBTB1, RCL1, REEP1, RET, RETREG1, REXO4, RGS10, RGS16, RGS19, RHOB, RHOBTB1, RHOBTB3, RHOD, RIF1, RIOK3, RIOX1, RIPK4, RNF114, RNF126, RNF144A, RPGRIP1L, RPIA, RPL17, RPL37A, RPP14,
RPS28, RPS6KA2, RPUSD2, RRAGD, RRBP1, RRN3P1, RRP1, RRP12, RRP15, RRP1B, RRP7BP, RRP8, RRP9, RRS1, RSAD1, RSL1D1, RUBCNL, RUNX1, RUSC2, RXRB, S100A7, SACS, SAG, SAMD9, SBNO2,
SCAF11, SCAMP1, SCARB1, SCNN1A, SDC2, SDHAF1, SEC14L2, SEMA3C, SEMA3G, SENP3, SEPTIN9, SERPINA1, SERPINE2, SETBP1, SETD6, SETDB1, SFMBT1, SGF29, SGK1, SGPP1, SH2B2, SH2B3, SH3BP5, SH3TC1, SHANK2,
SHB, SHFL, SIAH2, SIDT2, SIK1, SIK3, SIN3B, SINHCAF, SKIL, SKP2, SLC10A3, SLC11A2, SLC16A1, SLC16A3, SLC16A6, SLC19A1, SLC19A2, SLC1A1, SLC1A4, SLC22A4, SLC22A5, SLC25A15, SLC25A17, SLC25A24, SLC25A28,
SLC25A32, SLC25A36, SLC25A37, SLC26A2, SLC27A2, SLC29A1, SLC29A3, SLC2A1, SLC30A1, SLC35A2, SLC35F6, SLC37A1, SLC38A12, SLC39A14, SLC6A6, SLC7A1, SLC7A5, SLC7A6, SLCO4A1, SLK, SMAD7, SMARCA2, SMCO4, SMG7, SMOX,
SMPD1, SNAPC1, SNAPC4, SNHG17, SNHG20, SNHG3, SNORA21, SNX24, SOCS1, SOS1, SOX3, SP100, SP3, SPATA2, SPATS2L, SPHAR, SPSB1, SRD5A1, SREK1IP1, SRM, SRSF11, SRSF7, SSR3, SSTR2, ST3GAL5,
ST6GALNAC4, STAM, STAT5B, STC2, STK11, STK17A, STK24, STN1, STOML1, STS, STX16, SUGP1, SULT2B1, SUPV3L1, SUSD4, SVIL, SYBU, SYNE2, SYNE3, SYNJ2, TAF1A, TAF1D, TAF6L, TAFAZZIN, TASOR2,
TBC1D1, TBC1D4, TBKBP1, TBL2, TBX2, TCF7L1, TCOF1, TDRD1, TEX10, TFAM, TFAP2C, TFAP4, TFB2M, TFF1, TFF2, TFPI2, TFRC, TGFA, TGFBRAP1, TGIF2, THAP11, THAP4, THAP7, THBD, THOC5,
THRA, TIAM1, TICAM1, TIMM17A, TIMM8A, TIMM9, TIPARP, TIPIN, TJP3, TLE2, TLE3, TLN1, TLN2, TLR5, TMA16, TMC6, TMEM115, TMEM164, TMEM186, TMEM268, TMF1, TMPRSS2, TMPRSS3, TNIP1, TNK2,
TNS1, TNS3, TOB1, TOE1, TPBG, TPD52L1, TPD52L2, TRAF3IP2, TRAPPC13, TRIM14, TRIM16, TRMT2B, TRMT61A, TSC22D2, TSEN2, TSFM, TSKU, TSLIG3A, TSPAN5, TSR1, TST, TTC39A, TUBA3C, TUBA3D, TUBBP5,
TUBGCP3, TWF2, TWIST1, TWNK, TXLNG, TXNL4B, TYW2, U79293, UBAP2L, UBD, UBE2I, UBE3B, UBE4B, UBIAD1, UBTD1, UBTF, UCK2, UGCG, UGT8, UIMC1, ULK1, UNC119, UNKL, UPF1, UPK2,
UPK3A, URB1, URB2, USP10, USP18, USP36, USPL1, UST, UTP14A, UTP18, UTP25, UTP3, VAMP2, VARS1, VASH1, VAV2, VDR, VEGFA, VLDLR, VPS13A, VPS26C, VWF, WAC, WDR12, WDR3,
WDR4, WDR43, WDR46, WDR74, WDR77, WFS1, WHRN, WIPF1, WIZ, WNK1, WNT16, WNT4, WNT5B, WWC1, XBP1, XPO6, XYLT1, XYLT2, YRDC, ZBED4, ZBTB24, ZBTB38, ZBTB40, ZBTB43, ZC2HC1C,
ZFP36L1, ZMIZ1, ZNF107, ZNF185, ZNF202, ZNF239, ZNF257, ZNF263, ZNF267, ZNF282, ZNF324, ZNF331, ZNF394, ZNF460, ZNF473, ZNF551, ZNF552, ZNF586, ZNF587, ZNF593, ZNF609, ZNF669, ZNF696, ZNF713, ZNF749,
ZNF783, ZNF814, ZNF91, ZNHIT6, ZPR1, ZPR1P1, ZW10
